# Myocardial Protein-Coupled Recruitment Ischemic GSE132701 1

Organism: Mus musculus
Source: Enrichr library RNAseq Automatic GEO Signatures Mouse
Set type: genes differentially expressed between conditions of a GEO RNA-seq study

Up-regulated or higher (250):
Gm13323, Armh4, 5830417I10Rik, Myo18a, Ankrd50, Zc3h4, Map3k4, Ston2, Trim11, Lrrc4b, Stac3, Socs3, Nudt4, Rnaset2a, Pcdhb18, Plekhh1, Gse1, Lysmd4, Myo10, Fos, Palld, Cacna1c, Gramd4, Pcdhb19, Ccdc85c,
Edn3, Furin, Pcx, Trib2, Fam53b, Iigp1, Trim56, Mllt6, Ppp2r3d, Zhx3, Pou2f1, Tbcc, Ier2, Hdac5, Efna5, Mast2, Tac1, Aff1, Ppm1j, Grip2, Nes, Prdm11, Ubr4, Gigyf1, Noxo1,
Hmcn2, Kcnd2, Ppm1k, Plekha6, Camk2g, Speg, Hectd4, Pdzrn4, Galnt2, Adra1b, Macf1, Epdr1, Gramd1b, Vps13c, Whrn, Gon4l, Kank2, Tnrc18, Stard13, Inppl1, Fhod3, Atg2a, Gga3, Wif1, Dido1,
Gfod1, Sec16a, Cntn5, Gabbr1, Pou6f1, Zfp366, Lamb2, Antxr2, Dnaaf9, Gbp6, Rapgef1, Hspb1, Tmtc1, Arhgef17, Lama5, Mybphl, Cacng6, Styk1, Klhl26, Abcc9, Junb, Il4i1, Slc25a29, Kif13a, Safb2,
Kcng2, Kcnh2, Tbc1d16, Pgm5, Jun, Slc9a7, Niban3, Slc37a1, Mogat2, Adamts7, Abca4, Syde2, Flii, Mtcl1, Htra1, Fam78a, Rptor, Plec, Mov10l1, Zfp711, Cactin, Col20a1, Gvin-ps4, Hdac6, Gm28042,
Amotl1, Adam11, Tspyl5, Ryr2, Slc41a3, Amd2, Efr3b, Adgrl2, Ahdc1, Chd6, Axin2, Slc30a1, Cmtm5, Sbk2, Slc1a2, Gng7, Cds2, Szrd1, Pcdhb22, Hivep2, Ambra1, Scn5a, Dync1h1, Tnni1, Flnc,
Tmprss13, Hmgn2-ps1, Hcn4, Mlxip, Synm, Ccdc9b, Slc7a1, Rrad, Slc4a3, Sstr3, Hk2, Smarca4, Kmt2d, Sema6c, Phf21b, Kcnj3, Abtb2, Dach1, Ptgfr, P4htm, Gm20605, Slc2a12, Pacsin1, Rfxank, Usp20,
Ficd, Alkbh5, Hcn1, Dusp18, Msx1, Efnb3, Phf2, Arl4d, Pcdhga4, Aldh1b1, Abca8b, Cacna1g, Akap13, Smad7, Rgmb, Pirt, Ddit4, Bahcc1, Gm8797, Ddc, Qsox2, Jarid2, Angpt1, Gm6560, Tfrc,
Hhatl, Cacna1h, B4gat1, Fryl, Ints1, Kremen1, Smtnl2, Rfx1, Atg13, Pcnx1, Fam222a, Smim3, Mtr, Ca2, Gadd45g, Kcnk3, Itga7, Adcy6, Heatr5b, Man2a2, Arfgef1, Prrc2b, Egf, Alpk2, Mycbp2,
Nacc2, Ptprd, Ptpru, Wfs1, Tlcd4, Aldob, Gm10382, Srrm4, Amotl2, Tbx20, Cep85l, Hopx, Chadl, Pde3a, H1f2, Wnt5a, Irf2bp2, Ttll3, Abcb4, Gcn1, Rhd, Pdzd2, Lypd8l, Osgin1, Spring1

Down-regulated or lower (250):
Crybg2, Zfp934, Cxcl13, Mttp, Prim1, Mgat5b, Lmo2, Ssr2, Rufy4, Gm14322, Nt5dc2, Timm8b, Tex30, Rnaseh2b, Klre1, Morn4, Ugp2, Bmp7, Prelid2, Art4, 0610009L18Rik, Mbd1, Snap91, Scfd2, Dnajc12,
Gm13092, Rasd2, Garin5a, Folr2, Fxyd6, Pdzrn3, Sf3b6, Cbr2, Rxfp1, Gstm5, 1700123O20Rik, Jpt1, Adamts20, Cep19, Rnf181, 4930522L14Rik, Ints12, Psmd5, Dnajc9, Tubgcp4, Tpd52l1, Cfap20dc, Gm10481, Cfap20, Akip1,
Snu13, Slc38a1, Perp, Pon3, St6galnac2, Cp, Pgrmc2, Brms1l, Lrrc1, Anxa13, 1500009L16Rik, Myh7, Grk5, Nme5, Insc, Ntan1, Acta1, Ramp1, Gm5446, Cep83, Rpl36a-ps3, Zfp605, Serpina3n, Ephx1, Gm15452,
Pde8a, Mllt3, Amph, Atp6v0e2, Kpna2, Slc25a36, Meig1, Blvra, Wscd2, Bex1, Tg, H2bc21, Tmem116, Slc49a3, Lman1l, Rnf2, Pycard, Fgl2, Cdk2, Rpain, Zdhhc2, Cmtm7, Bub3, Pierce2, Lpar3,
Rad51c, Mical2, Gm13835, Mapk3, Prpf38a, Tmem175, Igkc, Cited1, Cenpp, Slc16a7, Hddc2, Haus1, Rnf34, Gvin-ps2, Rsl1, Prkar1b, Dpm2, Lad1, GM28285, Timp3, Tbc1d23, Dynlt1b, Nsa2, Cdh4, Cyp39a1,
Qtman, Pmp22, Gm7367, Sema3c, Fgf6, Lbp, Nuak1, Me2, Mettl27, Lhpp, Mettl22, Dnai1, Psenen-ps, Ethe1, Otulin, Pdlim1, Zc4h2, Gm43302, Gfra3, Fhl4, Pacrg, Bche, Ly86, Nme4, Tceal5,
Btd, Nbdy, Cst6, Hmox2, B3galt2, Aida, Dtnbp1, Sema5b, Bcl2, Rasgef1a, Fbxl21, S100a13, Haus8, Eif3k, Slc9a3, Prkcz, Nipal2, Stn1, Tsga10, Tmem50b, Masp1, Ufsp2, Ap1s2, Abcg2, Cryl1,
Pde7a, Psmd8, Lgi1, Cuzd1, Tceal8, Prr13, Gm14295, Nrxn1, BC026585, Nt5c3b, Tpmt, Sumo3, Slc50a1, Fbl-ps2, Fer1l6, Mybl1, Erc2, Gmfg, Kcne1, Dmxl2, Marveld2, Pcolce2, Enox2, Syndig1, Dffa,
Med11, Depdc7, Zfp1007, Camk2b, Gm9830, Zfp286, Lrrc51, Scgb1c1, Akr1a1, Slc35a5, Gm10052, Gsto1, Blvrb, Fkbp1b, Cfap68, Scn3b, Lyve1, St6gal1, Tceal7, Nmral1, Zfp808, Proca1, Pex39, Gm12669, Dynlt1a,
Dpy30, Stk32a, Ifit1bl1, Ppil3, Hebp2, Commd3, Cutal, Serpinb9, Gck, Gnb3, Hat1, Ints14, Ccl6, Rasl10a, Cfap126, Crybb3, 2310030G06Rik, Tnfsf13, Scn1b, Gtf2b, Gm8730, H2ac25, Grk3, Shmt1, Xrcc2

Study: GSE132701
